# CPC014 PC3 24H-s6005-10.0

Organism: Homo sapiens
Source: Enrichr library LINCS L1000 Chem Pert
Set type: genes differentially expressed after treatment with a drug or compound
Resource: https://clue.io/

Up-regulated or higher (137):
- LAMP2 (lysosome associated membrane protein 2)
- SHB (SH2 domain containing adaptor protein B)
- NR4A1 (nuclear receptor subfamily 4 group A member 1)
- CERS4 (ceramide synthase 4)
- CHD8 (chromodomain helicase DNA binding protein 8)
- TMEM230 (transmembrane protein 230)
- BIN1 (bridging integrator 1)
- PPIA (peptidylprolyl isomerase A)
- CTRL (chymotrypsin like)
- NPHP4 (nephrocystin 4)
- CREM (cAMP responsive element modulator)
- CALU (calumenin)
- LINC00597 (long independently transcribed non-coding RNA 597)
- CBLL1 (Cbl proto-oncogene like 1)
- ARHGAP6 (Rho GTPase activating protein 6)
- PRPSAP2 (phosphoribosyl pyrophosphate synthetase associated protein 2)
- ERG28 (ergosterol biosynthesis 28 homolog)
- EDA (ectodysplasin A)
- CLCA1 (chloride channel accessory 1)
- COLQ (collagen like tail subunit of asymmetric acetylcholinesterase)
- ACKR4 (atypical chemokine receptor 4)
- FSHR (follicle stimulating hormone receptor)
- RAD50 (RAD50 double strand break repair protein)
- CCDC6 (coiled-coil domain containing 6)
- COLEC12 (collectin subfamily member 12)
- HNRNPA3 (heterogeneous nuclear ribonucleoprotein A3)
- TM9SF1 (transmembrane 9 superfamily member 1)
- ACTL8 (actin like 8)
- SLC17A7 (solute carrier family 17 member 7)
- IFT74 (intraflagellar transport 74)
- CDK10 (cyclin dependent kinase 10)
- FRY (FRY microtubule binding protein)
- KYAT3 (kynurenine aminotransferase 3)
- GADD45A (growth arrest and DNA damage inducible alpha)
- C1orf116 (chromosome 1 open reading frame 116)
- XPNPEP2 (X-prolyl aminopeptidase 2)
- ARID5B (AT-rich interaction domain 5B)
- EPB41L2 (erythrocyte membrane protein band 4.1 like 2)
- IPO4 (importin 4)
- CSTF2T (cleavage stimulation factor subunit 2 tau variant)
- ABCF2 (ATP binding cassette subfamily F member 2)
- PNP (purine nucleoside phosphorylase)
- KRT16 (keratin 16)
- ITIH4 (inter-alpha-trypsin inhibitor heavy chain 4)
- KAT8 (lysine acetyltransferase 8)
- EHD3 (EH domain containing 3)
- PKP3 (plakophilin 3)
- ITGB5 (integrin subunit beta 5)
- C1D (C1D nuclear receptor corepressor)
- TBC1D31 (TBC1 domain family member 31)
- HLA-DOA (major histocompatibility complex, class II, DO alpha)
- KDM4A (lysine demethylase 4A)
- PTPRF (protein tyrosine phosphatase receptor type F)
- LRPAP1 (LDL receptor related protein associated protein 1)
- UGCG (UDP-glucose ceramide glucosyltransferase)
- JUN (Jun proto-oncogene, AP-1 transcription factor subunit)
- C11orf71 (chromosome 11 open reading frame 71)
- TCP11L1 (t-complex 11 like 1)
- COL2A1 (collagen type II alpha 1 chain)
- ARHGAP26 (Rho GTPase activating protein 26)
- CSNK1G1 (casein kinase 1 gamma 1)
- ID4 (inhibitor of DNA binding 4)
- HLA-DRA (major histocompatibility complex, class II, DR alpha)
- GREM2 (gremlin 2, DAN family BMP antagonist)
- COCH (cochlin)
- FSHB (follicle stimulating hormone subunit beta)
- SYK (spleen associated tyrosine kinase)
- NRP1 (neuropilin 1)
- BCL7C (BAF chromatin remodeling complex subunit BCL7C)
- IGF1R (insulin like growth factor 1 receptor)
- ADAP1 (ArfGAP with dual PH domains 1)
- PRCP (prolylcarboxypeptidase)
- CRYGB (crystallin gamma B)
- NR1H2 (nuclear receptor subfamily 1 group H member 2)
- CD4 (CD4 molecule)
- PPP2R5D (protein phosphatase 2 regulatory subunit B'delta)
- POLR1C (RNA polymerase I and III subunit C)
- TAF1A (TATA-box binding protein associated factor, RNA polymerase I subunit A)
- DDX28 (DEAD-box helicase 28)
- QKI (QKI, KH domain containing RNA binding)
- DCT (dopachrome tautomerase)
- HFE (homeostatic iron regulator)
- ST8SIA3 (ST8 alpha-N-acetyl-neuraminide alpha-2,8-sialyltransferase 3)
- HCCS (holocytochrome c synthase)
- ZWILCH (zwilch kinetochore protein)
- PPP2R5B (protein phosphatase 2 regulatory subunit B'beta)
- CLN8 (CLN8 transmembrane ER and ERGIC protein)
- CCND2 (cyclin D2)
- RAB3GAP2 (RAB3 GTPase activating non-catalytic protein subunit 2)
- ITCH (itchy E3 ubiquitin protein ligase)
- TAF1D (TATA-box binding protein associated factor, RNA polymerase I subunit D)
- ATAD2 (ATPase family AAA domain containing 2)
- GPR107 (G protein-coupled receptor 107)
- DDX54 (DEAD-box helicase 54)
- FJX1 (four-jointed box kinase 1)
- VAPB (VAMP associated protein B and C)
- CYP4A11 (cytochrome P450 family 4 subfamily A member 11)
- KIF20A (kinesin family member 20A)
- CCDC59 (coiled-coil domain containing 59)
- ATXN2L (ataxin 2 like)
- CCL25 (C-C motif chemokine ligand 25)
- MTERF4 (mitochondrial transcription termination factor 4)
- APMAP (adipocyte plasma membrane associated protein)
- GRIN2A (glutamate ionotropic receptor NMDA type subunit 2A)
- PWP1 (PWP1 homolog, endonuclein)
- PAX8 (paired box 8)
- ECEL1 (endothelin converting enzyme like 1)
- ITGB2 (integrin subunit beta 2)
- CEP104 (centrosomal protein 104)
- ELAVL1 (ELAV like RNA binding protein 1)
- RANBP9 (RAN binding protein 9)
- DYRK2 (dual specificity tyrosine phosphorylation regulated kinase 2)
- DR1 (down-regulator of transcription 1)
- CTDP1 (CTD phosphatase 1)
- JPT2 (Jupiter microtubule associated homolog 2)
- ULK2 (unc-51 like autophagy activating kinase 2)
- PPP1CC (protein phosphatase 1 catalytic subunit gamma)
- HDC (histidine decarboxylase)
- H2BC4 (H2B clustered histone 4)
- CLPB (ClpB family mitochondrial disaggregase)
- INKA2 (inka box actin regulator 2)
- SZRD1 (SUZ RNA binding domain containing 1)
- KIF5C (kinesin family member 5C)
- FAM174C (family with sequence similarity 174 member C)
- DCAF11 (DDB1 and CUL4 associated factor 11)
- LY75 (lymphocyte antigen 75)
- ATP2C1 (ATPase secretory pathway Ca2+ transporting 1)
- ADAMTS7 (ADAM metallopeptidase with thrombospondin type 1 motif 7)
- IKBKB (inhibitor of nuclear factor kappa B kinase subunit beta)
- AGK (acylglycerol kinase)
- EI24 (EI24 autophagy associated transmembrane protein)
- CAPN10 (calpain 10)
- FAIM (Fas apoptotic inhibitory molecule)
- BAP1 (BRCA1 associated deubiquitinase 1)
- PPFIBP2 (PPFIB scaffold protein 2)
- CDK18 (cyclin dependent kinase 18)
- ADCYAP1 (adenylate cyclase activating polypeptide 1)

Down-regulated or lower (114):
- CPOX (coproporphyrinogen oxidase)
- HRH4 (histamine receptor H4)
- ABCF3 (ATP binding cassette subfamily F member 3)
- ATXN7L1 (ataxin 7 like 1)
- DNPH1 (2'-deoxynucleoside 5'-phosphate N-hydrolase 1)
- GPR161 (G protein-coupled receptor 161)
- VCAN (versican)
- IARS2 (isoleucyl-tRNA synthetase 2, mitochondrial)
- DHRS2 (dehydrogenase/reductase 2)
- ATP6V1D (ATPase H+ transporting V1 subunit D)
- CALM1 (calmodulin 1)
- GTF3A (general transcription factor IIIA)
- IFRD2 (interferon related developmental regulator 2)
- CD6 (CD6 molecule)
- TSPAN4 (tetraspanin 4)
- MTCL1 (microtubule crosslinking factor 1)
- ABCA2 (ATP binding cassette subfamily A member 2)
- EDRF1 (erythroid differentiation regulatory factor 1)
- RFX5 (regulatory factor X5)
- ELAVL4 (ELAV like RNA binding protein 4)
- GNA11 (G protein subunit alpha 11)
- TENT4A (terminal nucleotidyltransferase 4A)
- DPF2 (double PHD fingers 2)
- KNL1 (kinetochore scaffold 1)
- ATRX (ATRX chromatin remodeler)
- GIT2 (GIT ArfGAP 2)
- TOP2A (DNA topoisomerase II alpha)
- AMT (aminomethyltransferase)
- OLFML2B (olfactomedin like 2B)
- EPO (erythropoietin)
- HOXD10 (homeobox D10)
- CLASP2 (cytoplasmic linker associated protein 2)
- AJAP1 (adherens junctions associated protein 1)
- HNRNPH2 (heterogeneous nuclear ribonucleoprotein H2)
- FH (fumarate hydratase)
- CENPC (centromere protein C)
- PLEKHM1 (pleckstrin homology and RUN domain containing M1)
- DOC2B (double C2 domain beta)
- ARHGAP25 (Rho GTPase activating protein 25)
- SPP1 (secreted phosphoprotein 1)
- CHMP6 (charged multivesicular body protein 6)
- BCAT1 (branched chain amino acid transaminase 1)
- CACYBP (calcyclin binding protein)
- AMACR (alpha-methylacyl-CoA racemase)
- DYNC2LI1 (dynein cytoplasmic 2 light intermediate chain 1)
- H3C12 (H3 clustered histone 12)
- FRS2 (fibroblast growth factor receptor substrate 2)
- DAPK1 (death associated protein kinase 1)
- RETREG2 (reticulophagy regulator family member 2)
- TP53 (tumor protein p53)
- BBX (BBX high mobility group box domain containing)
- ZNHIT2 (zinc finger HIT-type containing 2)
- CTRB2 (chymotrypsinogen B2)
- GLOD4 (glyoxalase domain containing 4)
- C2orf68 (chromosome 2 open reading frame 68)
- G3BP2 (G3BP stress granule assembly factor 2)
- CRELD1 (CRELD disulfide isomerase 1)
- ADCK2 (aarF domain containing kinase 2)
- HFE (homeostatic iron regulator)
- CCZ1 (CCZ1 vacuolar protein trafficking and biogenesis associated)
- AURKA (aurora kinase A)
- CR2 (complement C3d receptor 2)
- NT5DC2 (5'-nucleotidase domain containing 2)
- CRYBB1 (crystallin beta B1)
- GABRR2 (gamma-aminobutyric acid type A receptor subunit rho2)
- EML3 (EMAP like 3)
- ZNF79 (zinc finger protein 79)
- DSG2 (desmoglein 2)
- CHRNG (cholinergic receptor nicotinic gamma subunit)
- APOBEC3G (apolipoprotein B mRNA editing enzyme catalytic subunit 3G)
- ARFGEF1 (ARF guanine nucleotide exchange factor 1)
- APOC2 (apolipoprotein C2)
- CYP1A1 (cytochrome P450 family 1 subfamily A member 1)
- DLEC1 (DLEC1 cilia and flagella associated protein)
- ASAP3 (ArfGAP with SH3 domain, ankyrin repeat and PH domain 3)
- ATP2A3 (ATPase sarcoplasmic/endoplasmic reticulum Ca2+ transporting 3)
- ILRUN (inflammation and lipid regulator with UBA-like and NBR1-like domains)
- ELP5 (elongator acetyltransferase complex subunit 5)
- ANXA9 (annexin A9)
- COPB2 (coat protein complex I subunit beta 2)
- CA12 (carbonic anhydrase 12)
- DEPDC5 (DEP domain containing 5, GATOR1 subcomplex subunit)
- EED (embryonic ectoderm development)
- MACF1 (microtubule actin crosslinking factor 1)
- DAG1 (dystroglycan 1)
- TRIM2 (tripartite motif containing 2)
- GP2 (glycoprotein 2)
- ELP4 (elongator acetyltransferase complex subunit 4)
- EVA1B (eva-1 homolog B)
- BATF (basic leucine zipper ATF-like transcription factor)
- SBSPON (somatomedin B and thrombospondin type 1 domain containing)
- ADSS2 (adenylosuccinate synthase 2)
- RNMT (RNA guanine-7 methyltransferase)
- DNAJB1 (DnaJ heat shock protein family (Hsp40) member B1)
- FBP2 (fructose-bisphosphatase 2)
- ADAM28 (ADAM metallopeptidase domain 28)
- CASP7 (caspase 7)
- PDLIM1 (PDZ and LIM domain 1)
- CTSD (cathepsin D)
- PMM2 (phosphomannomutase 2)
- FRMPD4 (FERM and PDZ domain containing 4)
- ADRA1A (adrenoceptor alpha 1A)
- DDX19A (DEAD-box helicase 19A)
- GAPDH (glyceraldehyde-3-phosphate dehydrogenase)
- AMZ2 (archaelysin family metallopeptidase 2)
- NUP133 (nucleoporin 133)
- GRK2 (G protein-coupled receptor kinase 2)
- BHLHE40 (basic helix-loop-helix family member e40)
- ESRRA (estrogen related receptor alpha)
- CNOT4 (CCR4-NOT transcription complex subunit 4)
- ZNF586 (zinc finger protein 586)
- RBM15B (RNA binding motif protein 15B)
- PMP22 (peripheral myelin protein 22)
- AP3S2 (adaptor related protein complex 3 subunit sigma 2)
